Organism: Homo sapiens
Source: Harmonizome dataset LINCS L1000 CMAP Signatures of Differentially Expressed Genes for Small Molecules
Set type: small molecule perturbation
Association: gene-small molecule associations by differential expression of gene following small molecule perturbation
Measurement: gene expression by L1000 assay

Increased expression (89):
LDLR, DLK1, MAN1A1, 1060P11.3, S100A7, CST6, ZDHHC6, APLP2, DSC2, RGCC, PLAGL1, UBE2A, TACSTD2, CLIC4, HOPX, CEACAM5, ELP1, TSPAN13, VCAN, JUN, STK17A, MSMB, CSTA, ECT2, INSIG1,
POSTN, LMO2, NETO2, SQLE, S100A14, SCD, OPN3, P4HB, GULP1, CEACAM6, S100A8, NPY1R, FDFT1, CASP7, MAGEA3, MSMO1, TSC22D3, KIAA0753, RAB25, RAD23B, SPTSSA, H2BC8, ESRP1, MPZL2, IDS,
SPRR1B, MAGEA6, CYP1B1, TOP2A, NEFL, AQP3, CRYBG1, NRGN, SLC1A1, FAM3C, KLF4, HMOX1, TKT, HERPUD1, ALCAM, PLK2, KRT7, STX1A, SCNN1A, CFD, MELK, FZD6, PTP4A1, NEK2, CD55,
F11R, FXYD3, SLC6A14, CCK, EPCAM, DDIT4, PIP5K1B, NRIP1, SPARC, VLDLR, DYNLT3, ATF3, DAXX, KRT6A

Decreased expression (37):
- ABAT (4-aminobutyrate aminotransferase)
- ABCA1 (ATP binding cassette subfamily A member 1)
- ADIRF (adipogenesis regulatory factor)
- AKAP8 (A-kinase anchoring protein 8)
- ASMTL (acetylserotonin O-methyltransferase like)
- ATP9A (ATPase phospholipid transporting 9A)
- CHI3L1 (chitinase 3 like 1)
- CLU (clusterin)
- CRYAB (crystallin alpha B)
- ELN (elastin)
- ENPP1 (ectonucleotide pyrophosphatase/phosphodiesterase 1)
- ESR1 (estrogen receptor 1)
- GPM6A (glycoprotein M6A)
- GPX3 (glutathione peroxidase 3)
- GSTM3 (glutathione S-transferase mu 3)
- IFITM1 (interferon induced transmembrane protein 1)
- IGFBP4 (insulin like growth factor binding protein 4)
- IL6ST (interleukin 6 cytokine family signal transducer)
- KLF9 (KLF transcription factor 9)
- LAPTM4B (lysosomal protein transmembrane 4 beta)
- LCN2 (lipocalin 2)
- MARCKS (myristoylated alanine rich protein kinase C substrate)
- MXRA5 (matrix remodeling associated 5)
- MYC (MYC proto-oncogene, bHLH transcription factor)
- NFAT5 (nuclear factor of activated T cells 5)
- PDGFRA (platelet derived growth factor receptor alpha)
- PFN2 (profilin 2)
- PLA2G2A (phospholipase A2 group IIA)
- PLTP (phospholipid transfer protein)
- PVALB (parvalbumin)
- RBP1 (retinol binding protein 1)
- SCAND1 (SCAN domain containing 1)
- SLA (Src like adaptor)
- UGDH (UDP-glucose 6-dehydrogenase)
- VGLL4 (vestigial like family member 4)
- ZBTB20 (zinc finger and BTB domain containing 20)
- ZIC1 (Zic family zinc finger 1)

Set: BRD-A70155556_NP-001236_HCT116_6.0_h_40.0_um
